CPC009 MCF7 24H-vu0365118-1-10.0
Homo sapiens, Enrichr library LINCS L1000 Chem Pert

Set type: genes differentially expressed after treatment with a drug or compound
Resource: https://clue.io/

Up-regulated or higher (104):
- WASHC3 (WASH complex subunit 3)
- CAST (calpastatin)
- IFNW1 (interferon omega 1)
- NUP42 (nucleoporin 42)
- FAM149B1 (family with sequence similarity 149 member B1)
- CAPN10 (calpain 10)
- ALX3 (ALX homeobox 3)
- CDC42EP4 (CDC42 effector protein 4)
- IFT20 (intraflagellar transport 20)
- OLFML2B (olfactomedin like 2B)
- ZWINT (ZW10 interacting kinetochore protein)
- EIF4E (eukaryotic translation initiation factor 4E)
- ZNHIT6 (zinc finger HIT-type containing 6)
- TPI1 (triosephosphate isomerase 1)
- ARHGEF10 (Rho guanine nucleotide exchange factor 10)
- KRT4 (keratin 4)
- ID4 (inhibitor of DNA binding 4)
- H2BC8 (H2B clustered histone 8)
- ZNF79 (zinc finger protein 79)
- CDC40 (cell division cycle 40)
- ZNHIT1 (zinc finger HIT-type containing 1)
- SMYD3 (SET and MYND domain containing 3)
- ASMTL (acetylserotonin O-methyltransferase like)
- ZSWIM1 (zinc finger SWIM-type containing 1)
- ZNHIT2 (zinc finger HIT-type containing 2)
- KCNJ12 (potassium inwardly rectifying channel subfamily J member 12)
- IFT122 (intraflagellar transport 122)
- KIF18B (kinesin family member 18B)
- ZNF783 (zinc finger protein 783)
- TBC1D1 (TBC1 domain family member 1)
- COPZ1 (coat protein complex I subunit zeta 1)
- EI24 (EI24 autophagy associated transmembrane protein)
- FOXC2 (forkhead box C2)
- BAHCC1 (BAH domain and coiled-coil containing 1)
- ATXN10 (ataxin 10)
- ANKRA2 (ankyrin repeat family A member 2)
- ATRAID (all-trans retinoic acid induced differentiation factor)
- DTL (denticleless E3 ubiquitin protein ligase adapter)
- PAX4 (paired box 4)
- LOX (lysyl oxidase)
- CHPF2 (chondroitin polymerizing factor 2)
- KRT19P2 (keratin 19 pseudogene 2)
- AKIRIN2-AS1
- TANK (TRAF family member associated NFKB activator)
- KIDINS220 (kinase D interacting substrate 220)
- GAPDH (glyceraldehyde-3-phosphate dehydrogenase)
- CHRNA4 (cholinergic receptor nicotinic alpha 4 subunit)
- ITGB2 (integrin subunit beta 2)
- ERLIN1 (ER lipid raft associated 1)
- BCLAF1 (BCL2 associated transcription factor 1)
- HAVCR1 (hepatitis A virus cellular receptor 1)
- CCND2 (cyclin D2)
- LETM1 (leucine zipper and EF-hand containing transmembrane protein 1)
- ATP2B3 (ATPase plasma membrane Ca2+ transporting 3)
- OGFOD1 (2-oxoglutarate and iron dependent oxygenase domain containing 1)
- TBX10 (T-box transcription factor 10)
- CPD (carboxypeptidase D)
- NQO2 (N-ribosyldihydronicotinamide:quinone dehydrogenase 2)
- PNP (purine nucleoside phosphorylase)
- NPHS1 (NPHS1 adhesion molecule, nephrin)
- PRPF18 (pre-mRNA processing factor 18)
- CDHR1 (cadherin related family member 1)
- AKR1A1 (aldo-keto reductase family 1 member A1)
- HSPA13 (heat shock protein family A (Hsp70) member 13)
- MEAK7 (MTOR associated protein MEAK7)
- XRCC4 (X-ray repair cross complementing 4)
- DTNA (dystrobrevin alpha)
- MYCBP (MYC binding protein)
- PPIA (peptidylprolyl isomerase A)
- BIN1 (bridging integrator 1)
- ACAA2 (acetyl-CoA acyltransferase 2)
- BTD (biotinidase)
- TCP11L1 (t-complex 11 like 1)
- KDM4A (lysine demethylase 4A)
- CDH3 (cadherin 3)
- ZRSR2 (zinc finger CCCH-type, RNA binding motif and serine/arginine rich 2)
- GABRR2 (gamma-aminobutyric acid type A receptor subunit rho2)
- IL21R (interleukin 21 receptor)
- ADAM17 (ADAM metallopeptidase domain 17)
- ZNF93 (zinc finger protein 93)
- IER3 (immediate early response 3)
- PLCE1 (phospholipase C epsilon 1)
- ZWILCH (zwilch kinetochore protein)
- TAF4 (TATA-box binding protein associated factor 4)
- AASS (aminoadipate-semialdehyde synthase)
- ABCC5 (ATP binding cassette subfamily C member 5)
- ADARB1 (adenosine deaminase RNA specific B1)
- ATP2B1 (ATPase plasma membrane Ca2+ transporting 1)
- NEMP1 (nuclear envelope integral membrane protein 1)
- EPHX2 (epoxide hydrolase 2)
- ZNHIT3 (zinc finger HIT-type containing 3)
- PIP4K2A (phosphatidylinositol-5-phosphate 4-kinase type 2 alpha)
- C1QA (complement C1q A chain)
- PPFIBP2 (PPFIB scaffold protein 2)
- CEP76 (centrosomal protein 76)
- C5 (complement C5)
- ZPBP (zona pellucida binding protein)
- WWOX (WW domain containing oxidoreductase)
- BICD1 (BICD cargo adaptor 1)
- HNRNPA3 (heterogeneous nuclear ribonucleoprotein A3)
- LMO4 (LIM domain only 4)
- PLPBP (pyridoxal phosphate binding protein)
- PIGB (phosphatidylinositol glycan anchor biosynthesis class B)
- EIF5A (eukaryotic translation initiation factor 5A)

Down-regulated or lower (81):
- ACTB (actin beta)
- ADGRB3 (adhesion G protein-coupled receptor B3)
- ADGRE5 (adhesion G protein-coupled receptor E5)
- ALDH3B1 (aldehyde dehydrogenase 3 family member B1)
- ARID1A (AT-rich interaction domain 1A)
- ARRB2 (arrestin beta 2)
- ASMT (acetylserotonin O-methyltransferase)
- ATP2A3 (ATPase sarcoplasmic/endoplasmic reticulum Ca2+ transporting 3)
- ATP6V1D (ATPase H+ transporting V1 subunit D)
- ATP9A (ATPase phospholipid transporting 9A)
- ATXN7L1 (ataxin 7 like 1)
- AUP1 (AUP1 lipid droplet regulating VLDL assembly factor)
- AZI2 (5-azacytidine induced 2)
- BABAM2 (BRISC and BRCA1 A complex member 2)
- BBS7 (Bardet-Biedl syndrome 7)
- BTC (betacellulin)
- CA12 (carbonic anhydrase 12)
- CALM1 (calmodulin 1)
- CALR (calreticulin)
- CAPNS1 (calpain small subunit 1)
- CCDC92 (coiled-coil domain containing 92)
- CCDC93 (CCC complex scaffolding subunit CCDC93)
- CD3G (CD3 gamma subunit of T-cell receptor complex)
- CD6 (CD6 molecule)
- CD7 (CD7 molecule)
- CDKN1A (cyclin dependent kinase inhibitor 1A)
- CENPM (centromere protein M)
- CES3 (carboxylesterase 3)
- CHD9 (chromodomain helicase DNA binding protein 9)
- CLTA (clathrin light chain A)
- CLTCL1 (clathrin heavy chain like 1)
- CMAHP (cytidine monophospho-N-acetylneuraminic acid hydroxylase, pseudogene)
- CNOT4 (CCR4-NOT transcription complex subunit 4)
- CNOT6 (CCR4-NOT transcription complex subunit 6)
- CREBBP (CREB binding lysine acetyltransferase)
- CRIPT (CXXC repeat containing interactor of PDZ3 domain)
- CRK (CRK proto-oncogene, adaptor protein)
- CSGALNACT2 (chondroitin sulfate N-acetylgalactosaminyltransferase 2)
- CYP1A1 (cytochrome P450 family 1 subfamily A member 1)
- DECR1 (2,4-dienoyl-CoA reductase 1)
- DHRS12 (dehydrogenase/reductase 12)
- DIAPH1 (diaphanous related formin 1)
- DKFZP547G183
- DNAJA2 (DnaJ heat shock protein family (Hsp40) member A2)
- DSC3 (desmocollin 3)
- DUSP3 (dual specificity phosphatase 3)
- EAF2 (ELL associated factor 2)
- EEF1D (eukaryotic translation elongation factor 1 delta)
- EGFR (epidermal growth factor receptor)
- EPHB3 (EPH receptor B3)
- EZH1 (enhancer of zeste 1 polycomb repressive complex 2 subunit)
- FAM114A2 (family with sequence similarity 114 member A2)
- FAM120A (family with sequence similarity 120 member A)
- FAM163A (family with sequence similarity 163 member A)
- FLNA (filamin A)
- FLT1 (fms related receptor tyrosine kinase 1)
- FMO2 (flavin containing dimethylaniline monoxygenase 2)
- FOLH1 (folate hydrolase 1)
- GAR1 (GAR1 ribonucleoprotein)
- GRN (granulin precursor)
- H4C4 (H4 clustered histone 4)
- HADHB (hydroxyacyl-CoA dehydrogenase trifunctional multienzyme complex subunit beta)
- HCG4 (HLA complex group 4)
- HFE (homeostatic iron regulator)
- KIF14 (kinesin family member 14)
- LAGE3 (L antigen family member 3)
- LSR (lipolysis stimulated lipoprotein receptor)
- MEF2C (myocyte enhancer factor 2C)
- MNAT1 (MNAT1 component of CDK activating kinase)
- MTCL1 (microtubule crosslinking factor 1)
- MYL9 (myosin light chain 9)
- NALF2 (NALCN channel auxiliary factor 2)
- PRCP (prolylcarboxypeptidase)
- RAI14 (retinoic acid induced 14)
- RETREG2 (reticulophagy regulator family member 2)
- STAT5B (signal transducer and activator of transcription 5B)
- TOPBP1 (DNA topoisomerase II binding protein 1)
- TPD52L2 (TPD52 like 2)
- WIPF2 (WAS/WASL interacting protein family member 2)
- ZNF451 (zinc finger protein 451)
- ZNF586 (zinc finger protein 586)
